Organism: Rattus norvegicus
Source: Enrichr library DrugMatrix
Set type: genes differentially expressed in rat or human cells and tissues after a compound
Resource: https://ntp.niehs.nih.gov/drugmatrix/

Up-regulated or higher (286):
Degs1 Sod1 Acaa1b Tmem167b Psmc2 Pgam1 Bckdhb Acadvl Dexi Mdh2 Marf1 Copb2 Ppa1 Hnrnpm Os9 Pdia4 Acd Eef2 Psma4 Dnajc3 Arf4 Prps1 Apoa2 Amfr Rraga
Sub1 Lcn2 Sirt7 Fbxl3 Palm2akap2 Srsf11 Srxn1 Ddx54 Pts Ncln Cnot10 Nap1l4 Rps11 Tmem9b Rnf181 Nqo1 Gpat4 Gpbp1 Tmem50a Hspa5 Sert1 Fem1b Ltap1 Mif Plat
Dohh Rps20 Ddi2 Dot1l Stat3 A2m Larp4b Acss2 Cd74 Pnrc2 Gpr21 Laptm4b Ahcy Dusp3 Cdc42 Fbxw5 Fbxo7 Cdk11bl1 Psmd3 Fxyd2 Asic3 Tmem128 Tgoln2 Smpd1 Entpd4
Srsf5 Vps11 Rps6 Pbld1 Herpud1 Ndufb10 Csde1 Tspan3 Magt1 Gc Scamp2 Ptpn11 Tmed2 Uso1 Odc1 Ddx6 Carhsp1 C1qb Marchf6 Ints13 Ndufa5 Mbd3 Tubb4b Ccl20 Etnk1
Rps19 Cfap20 Pdia3 Nek7 Pgk1 Cisd1 Tnfrsf12a Pttg1ip Vdac3 Srm Rpl32 Wbp1l Tecpr1 Hmga2 Uqcrh Cxcl1 Rbm10 Adipor2 Manf Psmd2 Dlat Orm1 Nr0b2 Fbxo9 Psmd4
Ttc1 Creld2 Atp2b1 Rps15 Clp1 Armc10 Ncoa1 Srp72 Trappc13 Tprg1l Eif3h Actr10 Ipo7 Stt3b Prpsap2 Cops4 Spcs3 Popdc2 Vps51 Decr1 Psme4 Jagn1 Dcakd Sdcbp Rpsa
Smim7 Ccl2 Pnp Rps8 Tmem41a Fetub Pnpla2 Rbm8a Acadl Clcc1 Mrps7 Acaa2 Mrpl41 Tyrobp Npc2 Nit1 Med25 Emc10 Diaph1 Pecr Son Rpl23 Phpt1 H1f0 Wbp2
Trappc10 Arl2bp Usp14 Cxcl10 Lrpap1 Nupr1 Hexa Gadd45a Pon2 Secisbp2l Papola Pdpk1 Rnaset2 Aldh3a2 Bzw1 Cib1 Rtcb Brd2 Anapc5 Alb Sft2d2 Tagln2 Ccng1 Flna Npm1
Hbs1l Vrk3 C1qa Eif4e2 Erlec1 Atp6ap2 Atp6v1a Fcna Cdc50a C1qc Hspbp1 Use1 Mrpl10 Mxd4 Smad5 Mvd Pxmp4 Pitrm1 Ccni Nek9 Atg12 Rhog Ndufb11 Dpm2 Rnf114
Atp5f1a Usp5 Ube2g2 Nomo1 Mgat1 Tcp1 Dennd5a Grn Ttc19 Adora3 Tln1 Syvn1 Brk1 Kdelr2 Tpt1 Crym Habp4 Bsg Zdhhc16 Txn1 Dazap1 Tmed9 Sdf2l1 Gsta3 Prelid1
Taldo1 Tsen15 Isyna1 Psma5 Med1 Rnf5 Churc1 LOC120102456 Swi5 Urod Ccl6 Fam111a Rmnd5a Yrdc Ube2b Smim14 Scn4a Desi2 Prkar2a Tacr1 Glod5 Psmb3 Rab11a Tmem14c Wdr13
Copz1 Ip6k1 Rnasek Wsb2 Gpnmb Rack1 Sar1b Immt Bag6 Acsl4 Nlgn2

Down-regulated or lower (314):
Dpp4, Tes, C9, Hsd17b6, Klf6, Atp5mc2, Serpina3m, Sult1e1, Vtn, Babam2, Ugp2, Rsl1d1, Cr1l, Myadm, Ywhah, Fhl2, Slc22a1, Akr1a1, Ttn, Bri3, Plin3, Egln1, Mgst1, Pah, Lcat,
Cyp2c11, Gamt, Macroh2a1, Timm13, Vmp1, Selenop, Ptgr1, C1h11orf58, Egln3, Cldn3, Ccdc86, Ccn2, Coa5, Hmg20b, Btf3, Rnase4, Adm, Msrb1, Sult1a1, Pgrmc1, Oas1k, Hsd3b7, Creg1, Nek6, Rbbp7,
Ube2l6, Uxt, Ndrg1, Serpina3n, RGD1564906, Ethe1, G0s2, Timm23, Ubl4a, Tmem256, Acta2, Dstn, Ldha, Slc16a3, Retsat, Tsen34, C1qbp, Tmem205, Irf7, Gusb, Rarres2, Tm4sf4, Ugdh, Mgmt, Azi2,
Abcb11, Ybx3, Cyp26b1, Fabp7, Ebpl, Ldhal1, Rab17, Akr7a3, Dnlz, Cyp2c6, Mrps18b, Pigr, Pdlim1, Apoa5, Cycs, Psma6, Psmb2, Nme2, Hcfc1r1, Eef1b2, Eif5, Agt, Rnf128, Pfdn1, Ces1c,
Gars1, Gspt1, Spp2, RGD1565157, Nifk, Serp1, Acy1, Lamp1, Cmbl, Gbe1, Ca3, Fth1, Bcap31, Cidea, Slc35f5, Sdhb, Tmem43, Selenbp1, Nme1, Serpinb9, Atp5mc1, Dsp, Hprt1, Anapc11, Cxcl9,
Hmox1, UGT1A6, HSD3B, Pmpca, Urah, Tgm2, Atp5pb, Tmed7, C4bpb, Cryab, Sptbn1, Adss2, Pawr, Phb2, Septin2, Anp32a, Sox4, Ilk, Ninj1, Rbis, Ptrh2, Fcf1, Plg, Sh3bgr, Mrpl17,
Ostf1, Gldc, Fads1, Adi1, Gar1, Ddx39a, Cyp3a18, Hikeshi, Slc48a1, Psmb10, Hnrnpa1, Cnn2, Cdh17, Avpr1a, Ctsl, Stmn1, Glul, Ubqln1, Pmvk, Mgat4b, Slc2a1, Cyp3a23-3a1, Apcs, Havcr1, Asgr1,
Paics, Shmt2, S100a10, Txndc15, Cyp2e1, Cdv3l1, Prdx2, Vegfa, Znrf1, Tmem147, Dars1, Rbpms2, Cav1, Serbp1, Tubb5, Hmgn1, Timcc, Anp32e, Fabp1, Wfdc2, Dnase2b, Akr1b15, RGD1561181, Adtrp, Cp,
Tmpo, Cdh1, Slc3a2, Gsta2, Fkbp1a, Skap2, Acta1, Cd14, Klc1, Usp18, Pdcl3, Hrg, Ube2z, Ddx10, Ube2r2, Cfl1, Azgp1, Tnfrsf9, Pdlim5, Usp3, Rpl39, Ran, Shfl, Comt, Eif2s1,
Guk1, Gstm1, Serpina3c, Cavin3, Litaf, Csrp1, Txndc12, Hnrnpk, Mrto4, Rhoc, Iftap, Slc40a1, Epcam, Tagln, Psme2, Adh1c, Sorbs2, Pum3, Hspe1, Nipsnap3a, Insig2, Lgals3, Ang, Pck1, Cnppd1,
Tceal9, Kcna2, Cyp1a2, Itpa, Arl6, Slc25a10, Anxa5, Cox17, Rras, S100a16, Apoa1, Ctsd, Rnh1, Enpp3, Phlda3, Dnpep, Gnb1, C13h1orf115, Tceal8, Dio3, Manba, Gstp1, Slc22a18, Nr1h3, Haao,
Btg2, Tpm4, Cideb, Alg5, Cyb5a, Msmo1, Sars1, Apoe, Rps17, Trappc1, Lsr, Plk2, Sec22b, Mrps12, Pcbp1, Psmb7, Pkig, C1s, Septin9, Apoc1, Itih3, Eif4ebp1, Cpb2, Atp5po, Ak3,
Mal2, Tmem126a, Wdr1, Serpina10, Myh9, Ppp1r3c, Cyp2c22, Srd5a1, C4bpa, Vps9d1, Rexo2, Lgals3bp, Cfi, Cd1d1

Gene list: Acetaminophen-1950 uM in DMSO-Rat-Primary rat hepatocytes-0.67d
